Gene set: OGFOD1
Species: Homo sapiens
Database: Harmonizome dataset LINCS L1000 CMAP CRISPR Knockout Consensus Signatures
Description: 2-oxoglutarate and iron-dependent oxygenase domain containing 1.  (NCBI Entrez Gene Database, 55239)
Link: https://ncbi.nlm.nih.gov/gene/55239
Set type: gene perturbation
Association: gene-gene associations by differential expression of gene A following perturbation of gene B
Measurement: gene expression by L1000 assay

Increased expression (250):
CA2, ARPP19, MDK, SCGB2A1, ALDH1A3, ANO1, CHST15, IGFBP2, ID3, MME, TNNT1, MUC16, MMP12, SCNN1A, PSAP, PODXL, MYRF, IRS2, ADI1, PBX3, SCG5, PRKCA, ETS2, EYA2, PDP1,
EPHX1, ANXA3, HSD11B2, HOXB6, EIF5A, SMAD6, SLC26A2, HOXB7, MEIS2, ELF3, PFKFB3, PALLD, NR4A2, PRKAR2B, PAPSS2, GRB14, CEACAM1, ORC1, CNOT4, EPCAM, WLS, FKBP5, TNS3, PLAT, ASRGL1,
ACOT7, GOLM1, SERINC5, PLP1, NLRP2, CLIC5, GNA13, PCK1, GSTP1, SYBU, SMC1A, EIF2S3, LAMB3, AGPS, BPHL, KLK11, PTBP3, OAT, AZIN1, TSC22D1, ZFAND5, GANAB, ZNF331, KLF5, SFRP4,
ITGB4, DST, PITX1, CPM, IVNS1ABP, PUF60, PAK1, SLC39A8, DCBLD2, HSD11B1, PIR, REEP1, ACTN1, TCF21, PDZD2, KLF9, NDRG1, MMP10, TCIRG1, FGF9, STXBP2, MID1IP1, LTF, NHS, MAGEA3,
FOXD1, RARRES2, CTNNA1, CHST11, NR1H2, ATP6V1H, SHC1, ENPP4, KHDRBS3, ISL1, ADH1C, RUBCNL, CALB1, SULT1A1, CD81, PDE2A, ABCG2, CNTN1, SEL1L3, FTH1, PMEPA1, CIAO3, WFDC2, CSNK1A1, CARMIL1,
SST, AUTS2, FOXO1, USP11, ALDOB, ADORA2B, HSPA12A, LGALS3BP, CNOT8, ANKRD10, FZD5, DHRS3, GPR137B, EPHB2, LAMP3, LHFPL2, DERL1, TYMP, POLR2I, PLLP, OGDHL, SLC7A7, GLUL, PDE8B, STOM,
MCL1, BAMBI, DNM3, KLF6, MEN1, CDA, RHOA, RAB17, CFI, SERPINA5, NLGN4X, TFDP1, ANXA2, ACKR3, RIPK4, FLRT2, UCP2, RRAGD, TPM4, NUDT21, FAXDC2, FADS3, SORBS1, HOXD10, DNAJA1,
SPATS2, AKAP12, SEMA3B, TMC5, PIEZO2, RAD23A, SLIT2, ATF3, ITGB3, ATP6V0A4, BIK, PLEKHB1, GULP1, UBR5, STXBP1, IK, PMP2, A1CF, AMDHD2, MSLN, UGT8, YIPF5, C1R, AQP3, PTCH1,
PSD3, HSPH1, SH3TC1, ELL2, RAB14, CCL14, RCAN1, TRAM1, KLK10, ABHD17B, EPHA3, CERT1, CSRP2, C5AR1, LOXL1, RAB5C, SAT1, CXCL3, UCHL1, CD40, H1-2, KLK6, DAZAP2, HSPA8, ATP6V1C1,
CDC42EP4, MPPED2, CTBP2, CPT1A, EEIG1, NFYA, NDFIP1, TMOD3, RNF167, HEY1, MCTP1, CALML4, ZNF165, CHP1, PLEK2, CLDND1, MEIS1, SLC12A1, TBX2, BAG6, EDN1, DUSP1, VTN, FMO5, ALDH6A1

Decreased expression (249):
HOPX, HMGCS1, CEBPA, BEX1, PCNA, KCNJ16, TM4SF1, TXNDC9, GNG11, TPSAB1, NFE2L2, ITM2A, LSM5, S100A8, CPA3, NIBAN1, CXCL14, NNMT, IKZF1, CEP15, LYZ, QPCT, HK2, LGALS1, MT1E,
IKBKE, VTCN1, NOTCH2NLA, TENT5A, ADARB1, KRT1, TIMM9, ARMCX2, KANK1, FSTL1, HSPB8, CYTL1, RPS17, KRT10, DHDDS, PLXNC1, DHRS2, TNFAIP6, PEG10, XYLT1, SPINK2, PFDN4, ARHGEF40, RNPS1, GATA2,
MGP, H2AX, TBX3, PIGB, DYNLL1, CCND2, ARHGAP29, LMO3, CRYAB, GGCT, PKP1, ENPP1, CCNC, RWDD1, NFKBIE, SLC38A1, NID2, MYBL1, CPB1, TSPYL5, PHACTR2, LOC283683, KRT14, RGS5, FAM216A,
MFAP5, ICAM2, GSTM3, E2F2, KRT16, METTL9, MAP7, PTPN13, NFATC3, LRP2, IGFBP4, S100A11, OAS1, HEBP2, ACSL1, TRAPPC4, ADIPOQ, DSG1, TMEM204, CENPU, AGTR1, SF3B5, DNAJA3, MCFD2, CST3,
APOD, PLS3, GIMAP6, MAN2A2, PCLAF, GLS, COL6A3, COMMD8, PLIN1, CD48, SPARC, ATP11B, DCLK1, NTS, STAT6, ARHGEF6, IFI44L, IGSF1, LORICRIN, MAD2L1, LMO2, AKR1B10, MICAL2, PDGFRL, TMED3,
TTC39A, NRN1, SKP2, SPAG16, CREB5, RNASE1, CLEC3B, METTL5, LY96, ZSCAN18, RAB32, AKT3, POSTN, LYRM1, PPP1R3C, GTF2H5, CCP110, NUP43, TYROBP, EFHD1, P2RX5, ITGA7, MSANTD2, NOTCH2, SLC35G2,
BID, FIS1, IGF2BP3, TG, SQLE, SPRR1B, CKS2, VCL, ELOVL2, MB, RECK, ATP10D, HBD, NFIB, MPG, TIMM8B, PMEL, CIDEA, COL1A2, TENM1, CASP10, DSC1, LAMC1, KRT2, AGR2,
H2AJ, DUSP7, ITGB1BP1, ANXA4, VAMP1, PTGER4, ATP8A1, TGFBR3, ATM, SMARCA1, UGDH, LDOC1, DCT, DEGS1, PIP, NME4, SLC75A1, TJP2, NRIP3, GALC, GSTA4, RBPMS, SCGB2A2, SERPINB7, LPAR6,
PLIN2, FGF13, UGP2, TYRP1, RGS16, MT1F, NOVA1, CPVL, TRIO, LEF1, PLK1, CITED1, KBTBD11, NINJ2, HACD1, CD320, APOLD1, CITED2, FAM30A, FAM234B, CTNNAL1, CD36, TMT1A, RNF144A, EMP1,
FCER1A, FBLN2, KRT23, TCFL5, MGAT2, TACSTD2, SLC16A6, KRT31, KLHL21, MMP1, KYAT3, CELF2, NXT2, F5, TRMT61B, FN1, PDLIM2, AHNAK, TBL1XR1, CRABP1, IL32, CROCCP2, DKFZP586I1420, PXDC1
